Gene set: neostigmine bromide-6735
Species: Homo sapiens
Database: Enrichr library Old CMAP
Set type: genes differentially expressed after treatment with a drug or compound
Resource: http://www.broadinstitute.org/cmap/

Up-regulated or higher (100):
- A2M (alpha-2-macroglobulin)
- ABAT (4-aminobutyrate aminotransferase)
- ABCC9 (ATP binding cassette subfamily C member 9)
- ACOXL (acyl-CoA oxidase like)
- ACVR1B (activin A receptor type 1B)
- ADAM11 (ADAM metallopeptidase domain 11)
- ADCY10 (adenylate cyclase 10)
- ADGRB2 (adhesion G protein-coupled receptor B2)
- AKR1C4 (aldo-keto reductase family 1 member C4)
- ALDH1B1 (aldehyde dehydrogenase 1 family member B1)
- APPBP2 (amyloid beta precursor protein binding protein 2)
- AQP4 (aquaporin 4)
- ATXN3L (ataxin 3 like)
- BCAM (basal cell adhesion molecule (Lutheran blood group))
- BGN (biglycan)
- BLK (BLK proto-oncogene, Src family tyrosine kinase)
- BMPR1B (bone morphogenetic protein receptor type 1B)
- BTN3A2 (butyrophilin subfamily 3 member A2)
- CABP2 (calcium binding protein 2)
- CACNB1 (calcium voltage-gated channel auxiliary subunit beta 1)
- CASP1 (caspase 1)
- CD207 (CD207 molecule)
- CD7 (CD7 molecule)
- CHI3L1 (chitinase 3 like 1)
- CHRND (cholinergic receptor nicotinic delta subunit)
- CLCN7 (Cl-/H+ antiporter 7)
- CLIC2 (CLIC family member 2)
- COL10A1 (collagen type X alpha 1 chain)
- CSPG5 (chondroitin sulfate proteoglycan 5)
- CWH43 (cell wall biogenesis 43 C-terminal homolog)
- CYP4F11 (cytochrome P450 family 4 subfamily F member 11)
- DAPK2 (death associated protein kinase 2)
- DCAF15 (DDB1 and CUL4 associated factor 15)
- DNALI1 (dynein axonemal light intermediate chain 1)
- EGOT (eosinophil granule ontogeny transcript)
- EMSY (EMSY transcriptional repressor, BRCA2 interacting)
- EPO (erythropoietin)
- FAM163A (family with sequence similarity 163 member A)
- GABRP (gamma-aminobutyric acid type A receptor subunit pi)
- GPR85 (G protein-coupled receptor 85)
- ICA1 (islet cell autoantigen 1)
- IGLJ3 (immunoglobulin lambda joining 3)
- IL32 (interleukin 32)
- IL33R (interleukin 33 receptor)
- IL37 (interleukin 37)
- ITGA4 (integrin subunit alpha 4)
- JPH3 (junctophilin 3)
- KCNJ13 (potassium inwardly rectifying channel subfamily J member 13)
- KL (klotho)
- LOC100131298
- LOC100288679
- LOC100288758
- LOC100293871
- MAL (mal, T cell differentiation protein (MAL blood group))
- MAPK8IP1 (mitogen-activated protein kinase 8 interacting protein 1)
- MAU2 (MAU2 sister chromatid cohesion factor)
- MRPS18C (mitochondrial ribosomal protein S18C)
- MUC4 (mucin 4, cell surface associated)
- MYBPC3 (myosin binding protein C3)
- MYH2 (myosin heavy chain 2)
- NLRP3 (NLR family pyrin domain containing 3)
- NMUR1 (neuromedin U receptor 1)
- NRG1 (neuregulin 1)
- NTRK3 (neurotrophic receptor tyrosine kinase 3)
- OTOF (otoferlin)
- PAK1 (p21 (RAC1) activated kinase 1)
- PAPOLB (poly(A) polymerase beta)
- PAX4 (paired box 4)
- PCSK6 (proprotein convertase subtilisin/kexin type 6)
- PDLIM3 (PDZ and LIM domain 3)
- PEX5L (peroxisomal biogenesis factor 5 like)
- PLPP2 (phospholipid phosphatase 2)
- PPP3R1 (protein phosphatase 3 regulatory subunit B, alpha)
- PRM2 (protamine 2)
- PSG9 (pregnancy specific beta-1-glycoprotein 9)
- PTGDR2 (prostaglandin D2 receptor 2)
- PTPN1 (protein tyrosine phosphatase non-receptor type 1)
- RAX (retina and anterior neural fold homeobox)
- RBBP4 (RB binding protein 4, chromatin remodeling factor)
- RHO (rhodopsin)
- RIC3 (RIC3 acetylcholine receptor chaperone)
- RPS4Y1 (ribosomal protein S4 Y-linked 1)
- RRAGD (Ras related GTP binding D)
- SCNN1A (sodium channel epithelial 1 subunit alpha)
- SFTPA2 (surfactant protein A2)
- SLC11A1 (solute carrier family 11 member 1)
- SLC13A2 (solute carrier family 13 member 2)
- SOX5 (SRY-box transcription factor 5)
- SPTBN5 (spectrin beta, non-erythrocytic 5)
- SPX (spexin hormone)
- TACR1 (tachykinin receptor 1)
- TASL (TLR adaptor interacting with endolysosomal SLC15A4)
- TBXT (T-box transcription factor T)
- TGFB1 (transforming growth factor beta 1)
- THPO (thrombopoietin)
- TRPC7 (transient receptor potential cation channel subfamily C member 7)
- TSR3 (TSR3 ribosome maturation factor)
- TTC12 (tetratricopeptide repeat domain 12)
- VAMP5 (vesicle associated membrane protein 5)
- ZNF76 (zinc finger protein 76)

Down-regulated or lower (100):
IFIT2, SND1-IT1, GTF2H4, NCS1, ANKFY1, ASTE1, PDP1, IL7R, ZNF227, PTCD2, DCAF13, CPEB1, OXR1, SYNJ2BP, SMAD5, SPIN1, LOC100170939, GTF2H3, CCNT1, GRB2, AP1AR, SMG1, RNF146, MITF, ZBTB38,
PPP1R9A, TAF13, SLC26A2, RSRC1, TEAD1, SCYL2, DNAJC3, NR1D2, FICD, ANKRD11, MBTPS2, TSPAN5, TGFBRAP1, DCBLD2, MCM3AP-AS1, TARS2, FNDC3B, ATG16L1, RBL1, DKFZP547G183, FAM169A, ABHD17B, NFIC, ARRB2, SCRN3,
PLEKHA2, DEPDC1, ANKRD36B, KIRREL1, ZNF654, TMEM260, DCAF16, IPO8, LOC100133109, GID4, DNAJC22, LMAN1, GTF2I, FZD8, TANC2, DIXDC1, ZNF770, PTER, DCAF4, PECR, ZNF148, ESF1, NAA15, SEMA3A, SETD6,
FKSG49, UNKL, CHM, FKBP14, XRCC2, UBE2W, PHACTR2, STEEP1, ZBTB44, ZNF668, CERT1, LIG4, ZWILCH, GPR176, GCNT2, SLIT2, ASAP1-IT1, ADAM15, ZNF264, CUEDC1, ZNF33B, DYNC2H1, USP13, RPL13P5, DNAJB14
